Organism: Homo sapiens
Source: Harmonizome dataset LINCS L1000 CMAP Chemical Perturbation Consensus Signatures
Set type: small molecule perturbation
Association: gene-small molecule associations by differential expression of gene following small molecule perturbation
Measurement: gene expression by L1000 assay

Increased expression (302):
RPS23, PPP6R2, RPL41, RPS10, ORM1, TET3, RPL7A, LMO1, RPS18, RPL23A, PLXNA3, PBX2P1, SENP3, PIP4K2B, RPLP0, TNFAIP1, MACROH2A2, ZBTB7B, PSKH1, RPL27A, SLC35C1, POMC, TYRO3, CREB3, HLA-DOA,
PTCRA, FSTL3, PACS2, NOS2, MYH7B, PLEKHJ1, TRIM16, APOA4, CLIC3, NFKBIL1, KLC2, RPL39, MRAS, TGM2, CDK5R1, TAOK2, IGFBP2, CLCN2, GAST, B4GAT1, ABI2, AAAS, TBC1D22A, PREB, ERCC2,
ALS2CL, MYL10, KYAT1, GUCA1B, FMO3, CELP, KLHDC3, DKKL1, RPL32, GRIK5, ELK1, TDP1, CDK9, CYP4F12, PITX3, SSBP3, RPS15A, CRTC1, TP63, MAPK14, CNN1, PLCB2, PNLIPRP1, MTHFSD, RPL30,
SAA4, TRAPPC10, ZNF106, CAMK2B, PEX5, TGIF2, TREML2, ZKSCAN3, HACL2, CIDEC, EDA2R, ZNF576, EIF4G1, CERT1, ETHE1, CD1A, MAPKAP1, NR0B2, B3GNT3, TCF3, PYY2, RAB40C, CLEC16A, EPS8L2, GLUL,
STAT5B, SAMD4B, EPN1, RETSAT, SLC9D1, AGPAT2, ZNF276, DSG3, SFXN1, CACTIN, PRMT7, MYO7A, COL4A2, APBB3, CAMKMT, TBC1D1, LMOD1, PADI1, MVD, MYOZ1, DDX51, ADRB3, OSBPL11, C1orf35, DOC2B,
LIPE, ANKRD2, CDX2, CTIF, TBKBP1, F3, RXRA, STX10, B3GNT4, CES1, RPL9, SGK2, RRP1, SIT1, HSD17B8, CAAP1, SBF1, CEACAM4, RPL31, PRMT2, BCL2L11, MALL, SCMH1, GPR107, SLC18A3,
BLTP2, ZNF444, TSPYL4, GBP1, DENND4B, RAB3IL1, VSNL1, ABR, PKP1, SPHK2, PJA1, CHPF2, CYP2D7, PCDHA5, TSPAN1, SLC7A6, ECE2, RGS6, RPS4X, UGGT1, LIMK1, DDX31, RAPGEF1, VIL1, VAPB,
TRAPPC9, SPRR3, ST3GAL2, PSTPIP2, CALB2, CNN2, IDUA, CIZ1, TCP11L1, SIPA1L3, BTNL3, RARG, PRRG2, CBX6, BTBD2, LY6D, BCL2L2, SACK1E, SLC38A12, EDC3, TM4SF5, ZC3H13, GALT, PITPNM1, LMX1B,
TAF1C, SAMD14, GAMT, DIO3, TNS4, CHD3, PFKFB1, KLHL12, SLC6A7, PCDHB13, PTPN21, TRABD, GSTA1, ACSM5, PNPLA6, HR, TULP4, SF3B4, MMP10, FNDC4, ITPK1, CFAP74, IHH, CALML3, VTN,
MC1R, FBXO41, GNAO1, KRT13, PTPN7, RASA3, PAPPA, SLC5A6, SYT5, LTB, CACFD1, ACYP2, KHSRP, CCDC134, CLEC10A, ZNHIT2, KCNS1, MRPS18A, KPTN, STXBP1, SELENOW, HRAS, NDUFAF1, ILRUN, PAX9,
AP4M1, CALY, CCL22, MUS81, TESK1, FASTKD4, GRIN1, KCNJ6, NOX5, ABCA6, KDM5B, KLK14, LRP5, LTA, MBD3, HNF1A, KCNQ1, AVPR1A, ADAMTS13, VRTN, ATP2B4, CLIP3, PALLD, ETFB, RAB35,
ARMC6, DDX56, CD82, OR1F2P, KRT6A, C5, PLCD1, ROM1, NOS3, CSK, ZFTRAF1, APBA1, ATP8B2, PCDHGA3, SLC5A5, LINC01260, ADH1C, ARHGEF11, MUC6, PEX19, SLC7A10, CTRL, EHBP1, PCDHB3, FGF6,
NDRG2, SPRR1A

Decreased expression (373):
TMEM50A, CTSL, LINC00588, GRM7, TCP10L, ST8SIA3, MMP27, SMIM14, NME1, SCGB1D1, GRM5, ABI3BP, VEZT, PYCR1, HS3ST3B1, CFAP68, MCM3, COL8A2, CLCN5, RPA1, RBBP7, AMELX, FBXO4, MBTD1, WDR45B,
SEMA3A, GP6, BTN1A1, PDHA1, IFNA5, GRIA3, S100A11, TNFSF13B, HSD17B7, H3-3B, SLC45A2, TMEM109, H2AZ1, BTBD18, DIAPH3, CORIN, DNAJC28, GDF15, PPT1, FAM186A, MLANA, GHR, TMEM144, IL37, AK5,
CNDP2, G3BP1, DENR, ATG10, DCLK2, SLC5A4, HTR2C, ACSL6, ARG2, LGALS13, DYM, PPP1R9A, TRPC6, MBNL1, ENO1, PPEF1, RB1CC1, ENOPH1, HADHB, TRPC5, DDX10, ZNF223, KERA, SPTLC3, ZNF440,
MAGIX, IFNA1, KNL1, RALGPS2, CCDC30, FRMPD4, OR2J3, OPN1SW, ADAP2, CMKLR2, GSC2, KLHL28, OR2B2, NAP1L1, DROSHA, MCM6, PAIP1, SCIN, CYSLTR1, GLA, PGRMC1, AIPL1, RACGAP1, GPR6, TYMS,
PCDH11X, PRKG1, PYHIN1, PATJ, NPY2R, WRNIP1, DDI2, ORMDL2, LRRTM4, CNKSR2, PICALM, BMP2K, CILK1, NLGN1, ATG14, TMOD2, HNRNPR, ADGRV1, KCNE4, ENOX1, FBXO5, ZNF44, TMCO1, RPL23AP32, ZNF682,
SCN1A, STEEP1, ARHGEF12, CTAGE1, GRM3, GRM6, SMC1A, IFNA14, NPVF, LAMP2, BTG4, LDLRAD4, RAPGEF4, NBL1, EIF5A2, GDF11, TAS2R13, FGF20, FNBP1L, PDZRN4, EIF1AX, ADAMTS9, USP1, THAP9-AS1, TMEM97,
ZNF695, ZNF674, PAX4, ZNF80, FAM110B, CDC14A, STAMBPL1, CDKN2A, ZNF484, TBC1D12, PPP4R2, PSMA4, ITGA9, SCN7A, HNRNPA1, STC2, FCF1, ATP5MC2, SH2D3C, CHD2, KRTAP4-7, MC2R, ELOVL1, TEAD1, ALG13,
XPOT, TSBP1, NPPB, RTRAF, TLL1, BTC, MYH15, CLGN, FN3KRP, FGF12, KCNK7, BPNT1, TAS2R8, CHRNB4, NANOG, F2RL3, CYP39A1, ZNF780B, EXO5, XPO1, NASP, FAM76A, SLC25A6, VDAC2, PPBPP2,
SNX29P2, ZNF205-AS1, ZNF257, STAG2, TRPM1, CYP2U1, PHLDA1, LGALS3, NOTCH2NLA, LONP2, KANSL2, NUP43, PPEF2, ARL15, H2BC14, MTHFD2, NARS1, NOAZFP, GPR19, CCR8, SSR2, EPB41L2, THAP9, TRPC3, PROCR,
ABCD2, UNC5C, TMEM147, TLR3, EIF3H, KLF10, FBXL7, TUBB6, KLHL29, FLCN, EVC, RAI2, HLA-F-AS1, MOG, SOCS6, NPBWR2, MYRIP, SIRT1, VENTXP1, COQ7, SLC35F2, ZNF623, PAFAH2, LIFR, ADAMTS6,
IFNA21, ACADSB, DEPDC1B, L2HGDH, EBNA1BP2, SDCBP, RBPMS, MCM5, HSPA12A, PRKAR1A, SIGLEC1, EPPIN, FAABTP, NRIP2, RNF32, NEB, OAS1, APLP2, GARNL3, BLZF1, LATS1, HRH4, CSN3, ZWINT, TMBIM4,
MC5R, EOLA2, POLR2J4, USP48, TAS2R9, MAGEC3, CA1, OLAH, TOP2A, UBB, ZNF701, PPARD, CDKN1B, PCNA, PHF14, SEC14L3, FBXO7, CTAGE11P, HECW1, EMID1, MYEF2, PRDX1, LARS1, C5orf22, TBK1,
GABRB3, AZGP1P1, FOXJ3, PDE6B, UPK3A, DNAJC9, ISLR, CFAP69, NPTX2, ABL2, PRR13, PDGFRL, KCNH6, MAN2A2, CCDC198, IARS2, SH3BGRL3, KRABD4, KPNA5, PEG10, MOBP, KRIT1, RUNX1T1, MTUS2, CDIPT,
MFSD12, MUC7, PLSCR2, CENPU, UQCR10, CCZ1B, CHSY1, DZIP1, CEP295, FGF4, ATP6V0E1, SEPTIN2, KBTBD11, DPYSL4, SNRPA1, USH2A, CTSA, TECTA, COPZ1, CBLL1, TKTL1, GDF10, ZNF345, PELO, ZBTB10,
SHCBP1, OR2B6, ZNF492, DHRS2, TBC1D29P, PSG1, DCAF4, CTDSPL, INSL6, SPTA1, ZNF41, TEX41, GTPBP10, CACNB2, BCL10, EOLA2-DT, FAM204A, ZNF160, SSPN, REST, C5AR2, RPS25, TMX2

Set: BRD-K24848743
